Organism: Homo sapiens
Source: Harmonizome dataset LINCS L1000 CMAP CRISPR Knockout Consensus Signatures
Set type: gene perturbation
Association: gene-gene associations by differential expression of gene A following perturbation of gene B
Measurement: gene expression by L1000 assay

Increased expression (250):
OLFM4, CEACAM6, TCN1, S100P, ITK, AKR1C3, SRC, SLC16A1, CFD, SELENOP, CLC, SELENBP1, ABHD4, FGFR3, SPINK4, ELANE, MAP7, MS4A3, CST7, AOC1, S100A12, RAB32, FCGBP, GPX2, CPA3,
AGR2, S100A9, LGALS13, CA2, REG3A, TFF3, TGFBR3, CEACAM5, CDH17, PRDX2, MDFIC, TGFBR2, ECI2, AKR1B10, DEFA4, CD3D, IKZF1, ELL2, TOX3, CLCA1, S100A10, SLC27A2, PITX3, ABCC3, NHERF1,
CEACAM8, REG1A, NTS, NQO2, TLCD3A, HEPH, TFF1, COL4A5, ALDH3A1, LYZ, CD2, PHACTR2, GZMA, PRF1, KRT20, SERPINB1, TENT5A, CTSZ, CEACAM1, PDZD8, SCD, ADH5, RASGRP1, PLAT, XIC,
ITGA6, TARP, ZDHHC11, PRR5L, IL2RB, CYP4F3, HOXB6, PIR, FOXA2, ACTB, GCNT1, GPA33, CPVL, LEFTY1, GPATCH8, ATP5PD, SERPINA1, GZMB, BPI, PRTN3, BEX1, IL7R, CCR7, AUTS2, MPO,
FYB1, FKBP1B, XK, ME2, CTSG, FABP5, PTCH1, SLC5A6, HOXB7, GPR171, MNDA, TP53I3, FABP1, DAXX, ETS2, B4GALT4, CGRRF1, DEFA5, OPHN1, GNAQ, DHRS11, RAB23, EML4, PRKCA, CXCL14,
CD99, CETN2, ID4, SLC4A4, TMEM164, RPL36, CD3E, RASA4, ALOX5AP, NPR3, GZMK, CA12, PTPRN2, SERPINB6, HPGD, ACE2, PSAT1, ADAM28, CSTA, SNRPD2, GSTM3, CEACAM7, STOM, PCK1, SORD,
BCL2L14, LGALS4, ADI1, COX7B, SCD5, SI, CRISP3, TFRC, CHKB, CXCL3, ALDOB, HNMT, KCNE4, HSD11B2, P2RY14, LGR5, ACSF2, MOCOS, CPD, CST3, ANPEP, KCNK5, RNASE1, SPOCK2, DUOX2,
IDE, GALNT1, EPS8L3, CNTN1, MEP1A, SUMO3, TCF21, CALML4, MUC2, MGST3, UNC13B, ACSL5, TM4SF20, PI3, CHPT1, KLRB1, EAPP, RHOBTB1, IFITM1, B3GNT2, DMAC2L, MYO1A, FCER1G, MUC4, LAPTM4B,
CES1, TGFBI, TUBB2A, DEFA6, CYFIP2, HBB, PLBD1, CHGB, RPS5, F2RL1, SDHAF3, BAG2, TMEM14B, IMPA2, EXOC5, MUC13, RNASE2, SCAMP1, VIL1, IL18RAP, CXCL12, AK4, HIKESHI, CA9, TOB1,
ZMYND11, GALNT10, RAP1GDS1, ENPP2, AZU1, GCNT3, FOXF1, PHIP, MTARC2, GALNT12, RPA3, ADORA2B, NQO1, LOX, XCL1, CA14, MMP8, SLC18A2, GNLY, MGAM, TFPI, SMARCA1, ADD3, BASP1, SMAD4

Decreased expression (250):
MEF2C, KRT14, HSPA1A, PRR7, MMP7, HSPA6, PTN, TFPI2, KRT23, EIF5A, KCNJ16, POSTN, TACSTD2, LUM, IFI6, THBS2, MYBPC1, STK10, AZGP1, CHST15, RCBTB2, RBM47, F12, TNNC2, GPNMB,
CKM, KRT7, CRYAB, CIAO3, PACSIN2, RB1, IER5, MB, TNNT1, KMO, PTP4A3, TNNI2, ACTA1, VNN1, MYL2, CRP, TTN, SPON2, KLHL41, LAT2, MYL1, KRT17, OXTR, KRT15, LY6E,
EFNA1, JCHAIN, AKAP12, APOD, PROM1, AKAP8L, YBX3, EEF1A2, NUSAP1, PIP, TMSB15A, FXYD2, IGSF3, TGFA, PDLIM4, HTATIP2, ELK3, NKX3-1, LTBP2, TFAP2C, TMED9, SH3TC1, DEGS1, FHL1, TNNI1,
NFKBIE, VGLL4, MYL11, TSPYL5, RABEP2, PMM2, ARMCX3, ENO3, IFI16, FGG, CCK, A2M, EHD3, TDO2, ARHGAP29, COG7, WWC1, SORBS2, ACP5, RPS4Y1, COL11A1, CX3CL1, GSDME, HSPH1, SPINT1,
KRT19, CLDN4, LMO2, PLXNB2, C9, IRF7, PPP1R15A, ISG15, WIF1, GUCY1A1, CTSD, LAPTM5, PDLIM3, POU2AF1, KLK5, FAM3C, NCKAP1L, NPY, RELN, CLDN3, MGP, GALNT14, NEAT1, ZFP36L1, PCP4,
PLA1A, CSRP3, GRB14, FADS3, SYNM, MYBPC2, HSPB1, TMEM45A, ABAT, SERHL2, TRIB3, SDC4, BAG3, DNAJA3, IFIT1, NUAK1, TBC1D9, TM9SF3, TIMP1, CD200, PXDC1, VTCN1, ANO1, ZFPM2, RNF128,
RAD23B, ALDH1A2, ALDH8A1, APBB1IP, VPS37B, PSAP, SOX10, ACP2, ARMCX6, BLNK, VAMP8, MYOT, TNNT3, PFKM, SPOCK1, SIRPA, IFIH1, RFC5, SWAP70, CBX6, MYH3, LPAR6, GNMT, ALDH1A3, NPTX2,
TAPBP, ETV5, KLHL24, SYT17, SHC1, RRAGD, REEP1, CX3CR1, TNFRSF10B, GPX3, ZNF91, GARS1, COL2A1, COL9A3, BPIFA1, FXYD5, TRIM8, SLC43A3, MYOZ2, ACTC1, GRAMD1C, LIMS1, ABHD11, IGF2R, GRINA,
NCAM1, UCHL3, EXT1, GPRC5B, GPR17, DGKZ, FABP6, ARPC1B, ASPN, MYO1C, ARNT2, ALB, DES, GRB7, CLDN7, RYR1, KCNK3, TPM3, GNAS, RTN2, TNFSF10, DCLK1, FHOD3, NCALD, CD40,
MLF2, P4HTM, DNAJC7, PPP1R1A, SCN3B, ENOPH1, BEX4, HIRA, TSPAN12, SOBP, RIPK4, WBP1L, EHBP1L1, NFIB, NAV2, SH2B2, F3, CD81, INHBE, CCDC47, SPHK1, MAGEA3, GULP1, TMEM259, HCRTR1

Set: SELE
selectin E. The protein encoded by this gene is found in cytokine-stimulated endothelial cells and is thought to be responsible for the accumulation of blood leukocytes at sites of inflammation by mediating the adhesion of cells to the vascular lining. It exhibits structural features such as the presence of lectin- and EGF-like domains followed by short consensus repeat (SCR) domains that contain 6 conserved cysteine residues. These proteins are part of the selectin family of cell adhesion molecules. Adhesion molecules participate in the interaction between leukocytes and the endothelium and appear to be involved in the pathogenesis of atherosclerosis. [provided by RefSeq, Jul 2008] (NCBI Entrez Gene Database, 6401)
Link: https://ncbi.nlm.nih.gov/gene/6401
